Gene list: BRD-K96076993_-666_MCF7_6.0_h_10.0_um
Species: Homo sapiens
Database: Harmonizome dataset LINCS L1000 CMAP Signatures of Differentially Expressed Genes for Small Molecules
Set type: small molecule perturbation
Association: gene-small molecule associations by differential expression of gene following small molecule perturbation
Measurement: gene expression by L1000 assay

Increased expression (155):
MAP1LC3B DDIT3 HSPA1A RBM34 LARP6 ATF4 HERPUD1 UBE3C JUND RELB ZBTB38 PPP1R15A DNAJB4 ABHD4 SENP6 NRBF2 PSPC1 TNFAIP3 DNAJB9 HTATIP2 MYC ENPEP PLK2 1060P11.3 BRD2
TRIB1 MOK KDM3A H2AC6 TRPA1 JUN KLF4 GADD45A TSPYL2 BRD4 GEM STAR DUSP6 PMAIP1 DUSP5 KTN1 MCL1 BCL6 H2BC6 FOXO3 SOX9 DNAJA1 BMP4 CHAC1 JUNB
DNAJB2 FOSL1 HSPH1 NR4A2 S100P DENND1B DNAJB6 ARID4B EGR1 BTG1 H2BC9 GADD45B HSPD1 OSER1 TBX2 TBX3 NR4A3 ZNF274 KLF6 KIAA0753 HMOX1 QPCT SLC2A3 ATF3 H2AC8
GATA6 IFRD1 RSRC2 NAMPT HSPA2 RGS2 H2BC8 NEU1 BAG3 ASNS ZNF473 HSPA6 TNFRSF12A H2BC12 GULP1 BANP DNAJB1 HLA-DQA1 HSPA4L CCN1 IER5 H2BC4 JMJD6 TGFBI CADM1
VEGFA GABRP SCG5 TUFT1 H2BC12L RLF CXCL8 NR4A1 H2BC5 FOS TRIM2 COL1A1 FOSL2 CHORDC1 P4HA2 CTH SCYL3 DUSP1 FOSB LUM RRP8 EGR2 CNOT4 TRIB3 HCAR3
OBSL1 IER2 TES IL6 RYBP SLC3A2 DDIT4 HSP90AA1 CARS1 RHOB ZNF24 ZCCHC8 RND3 ADM KLF5 NXF1 ZFP36 HSPA8 RGS1 SFRP1 H1-2 NFIL3 SLC2A1 SERPINH1 KRCC1
CCNL1 AHSA1 TSC22D3 HSP90AB1 NUDT9

Decreased expression (107):
TSPO, LSM7, ARHGEF3, PTGDS, CRYBG1, MGST3, PEG10, BLCAP, SCARB2, MUC1, ADD3, NFIB, YWHAE, GNG11, FAM3C, AHCYL1, PARP1, KCTD12, GPD1L, PRDX1, CD9, PI3, TNS3, SEMA3C, MXRA7,
ST6GAL1, FCGBP, PRKCD, GLUD1, ELOVL6, FHL1, INSIG1, ESR1, KCNMA1, EI24, IQGAP1, ADIRF, CAST, MAN1A2, RIN2, GNPTAB, NAV2, STAT1, RPS26, MCUB, ATP6V0E2, AHNAK, BASP1, IPO5, RPA1,
ENC1, ARL6IP5, STOM, PSRC1, SLC25A14, LGALS1, RRS1, TMX4, CEACAM6, STS, F2R, TARDBP, LAPTM4B, F2RL1, HMGB1, MPPED2, TACSTD2, SRSF1, LAMP5, MLEC, EFHD1, SLC1A1, B3GNT1, ABHD2, SUCLG2,
ATF5, MREG, TSKU, NDRG3, SCNN1A, S100A9, ALDH3A2, S100A8, CCND1, TM4SF1, TLE5, SCML1, PTP4A2, RBM3, SEPTIN11, S100A2, B4GALT5, TSPAN3, DSTN, MARCKS, GLDC, APLP2, DPM3, HPGD, UBL3,
GOLM1, AKAP12, IDH1, NQO1, CES2, NACC2, SOX4
